CPC002 HCC515 24H-flunisolide-10.0
Homo sapiens, Enrichr library LINCS L1000 Chem Pert

Set type: genes differentially expressed after treatment with a drug or compound
Resource: https://clue.io/

Up-regulated or higher (83):
C11orf71, ITCH, GAPDH, SOX11, CACNB1, FXYD5, GTF2H2B, GIT2, CEP83, SNAP25, BCL6, CCL18, NQO2, CYTH1, ATF4, DHTKD1, ATXN10, DRD1, DUSP14, APOBEC3B, GHRHR, ATP2B1, ATP2B2, ITGB4, IL16,
RAP1GAP, LGI1, C6orf62, ATIC, ELAVL4, APBA1, BCAT2, AURKA, CEP135, PCM1, ASB4, BTBD2, CERS4, BUB1, IFRD2, DDX6, H2AC11, ETF1, CCT8L2, NOL3, REEP4, ARFIP1, CASP6, PPP1CA, ADH5,
PSEN1, EIF1AX, EPS15, IFT81, HTR5A, ADRA1A, PHKB, RNH1, EHD1, EDA2R, APOBEC3A, WIPF2, CSTF2T, SMNDC1, NPEPL1, CLSTN3, DYNLL1, EDA, ACAA2, BCAP29, IKBKB, EPB41L3, ADRA2A, ESR1, C14orf93,
ARID5B, TRIM13, RASGRF1, CYP1A2, OPLAH, PRCP, ARFRP1, DNAJA2

Down-regulated or lower (97):
AASS, ABCA5, ADK, AKR1C1, ANKRD27, AOX1, APAF1, APOA1, ARHGAP35, ARPC2, ASPN, ATP5F1D, ATP6V0C, BCAR3, BCLAF1, BCR, BICD1, BRD3OS, BTN2A2, CA14, CACNA1I, CALU, CAPN10, CARMIL1, CCDC30,
CD47, CEBPB, CEP104, CEP76, CHRNA4, CMAS, COCH, CPD, CPNE6, CREM, CTTN, CYLD, DCAF8, DDX4, DPT, DTX2, EHD3, ERVMER34-1, FGA, FZD9, FZR1, GATA1, GNAI3, GPATCH3, GPRASP3,
HDGFL3, HES1, HGD, IFNW1, IFT122, IGF1R, IGF2R, IL20RA, INTS9, IPO7, ISYNA1, ITGB3BP, ITIH4, KCNAB1, KLHL26, LDLRAP1, LHX1, LTF, NOX4, NPAS2, NQO1, NR3C1, NRG1, PAN2, PIGB,
PRNP, PRPF18, PTPN21, PTPRJ, RAD9A, SH3BP5, SMC4, TAB2, TAF7L, TDRD3, TFAP2A, TG, TGFB3, TJAP1, TPI1, VIPAS39, XPNPEP2, YME1L1, ZNF783, ZNF79, ZNHIT2, ZNHIT6
